# Effective Initiating Self-Renewal Evasion GSE136204 2

Organism: Homo sapiens
Source: Enrichr library RNAseq Automatic GEO Signatures Human
Set type: genes differentially expressed between conditions of a GEO RNA-seq study

Up-regulated or higher (250):
C19orf38 CD82 RASGRP4 MAGEF1 ANXA4 LPCAT4 CTSS BTN3A1 SLC16A5 C5AR1 ACAP1 TXNRD3 PCCB S100A10 VAT1 FBXL20 RAB5B C11orf21 CTSH HK3 GM2A ACAD10 WDTC1 TTLL3 NAPRT
CD74 SH3GLB2 MROH1 HTRA1 B2M HOXA9 DYSF IFI30 FKBP8 HSPG2 ECH1 FCGRT PCOLCE2 FXYD6 ITGA3 TMEM205 HAGH TOM1 MICAL1 HLA-DRB1 RP11-949J7.8 YPEL5 PBXIP1 PCED1A RPL22L1
TPP1 TRAPPC6A SAT1 SCAMP5 TMEM187 CSF3R PIK3IP1 COG4 CCNB1IP1 HCK B4GALT4 ARRDC3 WDR91 ICAM3 SYTL1 NCF2 SNHG32 CD22 RALB FSCN1 DNASE2 KCNJ5-AS1 ACSS2 MANBA GRAMD1A
PTGS1 SNX17 RBCK1 BLVRA C3 WIPI1 PSAP ATG16L2 P2RX7 GPR34 FCGR2B FCER1G RDH11 SMIM3 HLA-A GPNMB TCIRG1 HLA-B LYZ NUCB1 SERPINB1 RHOC MYO1G ZBTB7B HLA-C
OXLD1 FTH1 BMF NIT1 GTPBP2 DDIT3 PLXND1 ADA2 CFD STAT2 GRK2 FAM117A SIGLEC12 TXNIP KBTBD11 IFI6 HMGCL RNF44 ALDH3B1 CAB39L MFAP4 PRTN3 TPSAB1 TREM1 RABAC1
ENTPD4 DENND1C COL9A2 BLVRB PDXDC1 AGRN GADD45B SDS OSCAR EME1 SCRN2 MS4A4A GPCPD1 SIGLEC17P RRAGD GRN GNAI2 SLIT3 TNFAIP2 CD37 SUMF2 PLD3 ARHGEF40 CTSD NKG7
ATP8B3 FCER2 SEZ6L2 OPTN TBC1D8 CD4 HLA-DRA DNASE1L1 PROCR IL32 TKFC ADA SH3PXD2B C2 CIITA PCK2 HIBADH STXBP2 MOV10 PRDX5 FURIN SMAD3 RAB37 CAPG MMP1
UCP2 ICAM4 LGALS3 HEXA MPG ECM1 MRC2 VWA5A UBE2L6 ITGAM RASSF4 LITAF HSPA7 AP3S2 RAB44 AGO4 AZU1 WBP2 CDK18 HLA-E NPC2 MAGED2 LTAP1 KLHL24 MARCO
CD69 MGST3 TESK2 ANGEL1 GOLGA2 NXF3 F11R ABHD14B FAR2 BBC3 CTSB PCYOX1L UBA7 CLIP2 MPP1 PGPEP1 TSC22D3 GRINA BHLHE41 AARS1 TM4SF19 CHMP2A LAT THBS3 ZNF76
SLC44A2 RETN ADIPOR1 RBM6 FES CRYL1 ADAMTSL4 CD68 SHISA5 AGTRAP ORAI3 HLA-DMA NOP53 CCL5 TIMP2 TMEM219 ZC3H6 LGALS1 ACADVL RUSF1 PKN1 PGGHG PHF11 NIPSNAP1 P2RX4

Down-regulated or lower (250):
AASDHPPT, ABCE1, ABLIM1, ABRACL, ADI1, AMD1, ANP32E, ARFGEF2, ARL5A, ARL8B, ARMC1, ATP13A3, ATP2A2, BCL11A, BCLAF1, BCOR, BMI1, BPNT2, BRCC3, BRPF3, BZW1, C4orf46, CACYBP, CCDC47, CCNE2,
CCT6A, CD164, CD2AP, CD36, CDC6, CDC73, CDV3, CHD1, CHML, CLSPN, COX11, CPSF6, CRLS1, CTCF, CTSC, CYCS, DDI2, DDX21, DDX3X, DGKI, DHCR24, DHX9, DLAT, DMWD, DNAJA1,
DNAJB6, DNMT1, DNTTIP2, DYNLL1, EIF1AX, EIF4G1, EIF4G2, ELAVL1, EOGT, EPB41L3, ERI1, ETF1, EXOC5, EYA3, FAM133B, FAM13B, FAM217B, FAM81A, FASTKD5, FBXO5, FEZ2, FUBP1, FUT7, G3BP1, G3BP2,
GALNT7, GCLM, GLO1, GNG12, GTF3C4, HMGB1, HNRNPA2B1, HNRNPH1, HNRNPM, HNRNPR, HSP90AA1, HSPA1B, HSPA8, HSPD1, HSPE1, HSPH1, IKBKE, IKZF1, IL17RA, INTS7, IREB2, IRF8, ISG20L2, JPT2, KBTBD8,
KCNQ5, KPNA4, KPNB1, LARP4, LDHA, LDHAP7, LGALS12, LIMA1, LMNB1, LMNB2, LRP8, LRRC58, LZTFL1, MARCKSL1, MATR3, MBNL1, MCM4, MDM2, METAP2, MINAR1, MOB1A, MOB3A, MSH2, MTA2, MTDH,
NAA50, NBN, NCOA5, NCR3LG1, NDC1, NETO2, NFYA, NHSL2, NIFK, NIP7, NOP58, NT5DC2, NTRK3, NUDT4, NUS1, PALM2AKAP2, PAPOLA, PDE12, PDIK1L, PHACTR3, PI4KA, PIK3R1, PITPNB, PLEC, PNRC2,
POGK, POLR2A, POLR3B, POP1, POU2F2, PPP1R18, PPP3R1, PPP4R2, PRPF38A, PSMA6, PSMD11, PSMD12, PSPC1, PTP4A1, PTP4A2, QKI, RAB5C, RAB8A, RAP1A, RAP1B, RBL1, RBM12, RBM8A, RCC1, RCC2,
RFC3, RNF2, RNF4, RRBP1, RRM2, RRP15, RRS1, RUNX1, RYBP, SACS, SASH3, SATB1, SEH1L, SELENOT, SEPTIN7, SERBP1, SERPINB8, SF3A3, SFMBT2, SFPQ, SH3BGRL, SHOC2, SHQ1, SKA3, SKI,
SLC12A2, SLC25A24, SLC25A32, SLC25A46, SLC30A1, SLC43A3, SMARCA5, SOAT1, SPOPL, SRRT, SRSF1, SRSF2, SRSF3, SRSF6, STIP1, STK17A, SYNCRIP, TARDBP, TBC1D24, TEX261, TFAM, TFDP1, TFRC, TGFBR1, TMPO,
TOE1, TOP1, TRA2B, TRAM2, TSLIG3B, UBE2K, UBE2Q1, UBP1, UHRF1, URB2, USP1, UTP20, UTP25, VAPB, VCP, VDAC3, WDR43, WTAP, YTHDF2, ZBTB1, ZC3H4, ZHX1, ZMPSTE24, ZWINT, ZZZ3

Study: GSE136204
